LJP009 A549 24H-BX-795-3.33
Homo sapiens, Enrichr library LINCS L1000 Chem Pert

Set type: genes differentially expressed after treatment with a drug or compound
Resource: https://clue.io/

Up-regulated or higher (11):
- CCL2 (C-C motif chemokine ligand 2)
- CD44 (CD44 molecule (IN blood group))
- CRIP1 (cysteine rich protein 1)
- HPGD (15-hydroxyprostaglandin dehydrogenase)
- HSPB8 (heat shock protein family B (small) member 8)
- MMP7 (matrix metallopeptidase 7)
- NT5E (5'-nucleotidase ecto)
- NUPR1 (nuclear protein 1, transcriptional regulator)
- PLAC8 (placenta associated 8)
- RGS2 (regulator of G protein signaling 2)
- TNFAIP2 (TNF alpha induced protein 2)

Down-regulated or lower (5):
ARG1, GPX3, HMOX1, MAGEA6, MAPK13
